Allopurinol_NCI-H596
Homo sapiens, Harmonizome dataset Tahoe Therapeutics Tahoe 100M Perturbation Atlas

Allopurinol perturbation in NCI-H596 cell line (Tahoe Therapeutics)

Set type: drug perturbation
Association: gene-drug perturbation associations by differential expression of gene following drug perturbation
Measurement: gene expression by RNA-seq

Increased expression (100):
HDLBP, NDRG1, HSP90B1, ANXA2, KRT18, FN1, DSPP, WAC, DSCAM, TTC3, RPS6, EEF2, MYO1E, TRIO, HUWE1, SLTM, PDE4D, KCNMA1, BIRC6, STC1, FLNB, RPL26, PPP3CA, MYOF, HSPA5,
GPRC5A, HSP90AA1, ATP13A3, PRRC2C, ANKHD1, MMAB, HNRNPA2B1, IGF2BP2, LRRFIP1, MCL1, PUM2, RBM39, CNOT2, JMJD1C, YWHAZ, RERE, HELZ, ZC3HAV1, SMURF1, ANKRD11, NPM1, IGFBP3, USP34, GOLGA4, ANKRD17,
MYCBP2, KDM3A, VIM, TM9SF3, PPP2R2A, TRA2A, ACTG1, EPS8, CRIM1, THSD4, ATP2B1, RPL37, TOP1, CANX, ITCH, RAD21, LUC7L3, APP, VCL, RPS8, DNAJC5, SEPTIN2, SQSTM1, SND1, NFAT5,
ENO1, ITGA6, ARHGAP5, ITGB1, LAMB3, AFF4, RTN4, UBA6, RBM6, MAP4K4, YEATS2, ARB2A, GPHN, RPS16, UGCG, VMP1, EXT1, PTMA, ZBTB20, HOOK2, WSB1, RPL19, PPFIBP1, TXNRD1, DCBLD2

Decreased expression (100):
IGF2, GBE1, GNPDA1, ROBO2, TENM3, NFIA, CD55, RAB10, NALF1, PSD3, ERO1A, ANKRD12, PITPNC1, SMYD3, GPC6, FMNL2, KDM4C, PRKCA, RAD51B, WNK1, PLCB1, ASPH, RPLP1, P4HA1, LPP,
SEMA3A, ASH1L, GAPDH, EXOC6B, NAP1L1, EFNA5, TAX1BP1, FNDC3B, FAM13A, MKLN1, KMT2C, SLC38A1, MAML2, ARID4B, SRGAP1, GOLGB1, PKM, MAGI2, CTBP2, RBPJ, P4HB, PLOD2, RPL37A, ERC2, ERRFI1,
FHIP1A, RPL11, UBR5, IMMP2L, RPS12, AKAP9, PUM1, TANC2, AGAP1, RASSF8, PABPC1, RPL34, ACTN4, DOCK5, PTK2, SBF2, CXCL8, AKAP12, ZFAND3, ARHGAP26, KANSL1, EIF3E, EGFR, FXR1, RORA,
TMSB10, DST, PICALM, HSP90AB1, SPAG9, PGK1, PARD3, CAMTA1, RPS24, UBE2R2, OGA, NEDD4L, H3-3B, PDE10A, SLC25A37, RAB1A, MED13L, PDIA3, EIF1, RPL23, IGFBP5, RPL35A, AGPAT3, IQGAP1, ZNF292
